Gene list: LJP006 MCF10A 3H-gefitinib-0.37
Species: Homo sapiens
Database: Enrichr library LINCS L1000 Chem Pert
Set type: genes differentially expressed after treatment with a drug or compound
Resource: https://clue.io/

Up-regulated or higher (63):
TSC22D3 RBPMS ENDOD1 ANK3 PIK3IP1 RGS4 OLFM1 DAPK1 NFATC3 TNFSF10 GLUL ABHD4 CBLB SERPINA3 TNS1 PIK3C2B CHAC1 ANXA1 RASGRP1 INA DEFB1 SORBS1 TMT1A COL3A1 ACLY
MTSS1 SNAP25 BEX1 AKR1C2 JUP STOM AKR1C3 NPR3 PELI2 F8 MFAP5 MGP AKR1C1 TLR4 KIF5C MAN1A1 NEFM CD36 LYN CST6 CXCL12 PDZK1 CDKN1B ID2 ASS1
C7 ACTA2 RARRES1 SST CYP1B1 HOXC6 DSP STMN2 KRT7 VAV3 PTGER2 NFIB NEFL

Down-regulated or lower (90):
- ETV1 (ETS variant transcription factor 1)
- SPRED2 (sprouty related EVH1 domain containing 2)
- SPRR3 (small proline rich protein 3)
- TTN (titin)
- F2RL1 (F2R like trypsin receptor 1)
- EHD4 (EH domain containing 4)
- FHL2 (four and a half LIM domains 2)
- IGHD (immunoglobulin heavy constant delta)
- KRT13 (keratin 13)
- HBB (hemoglobin subunit beta)
- HP (haptoglobin)
- ZBTB18 (zinc finger and BTB domain containing 18)
- SPRY1 (sprouty RTK signaling antagonist 1)
- STX1A (syntaxin 1A)
- CSNK1E (casein kinase 1 epsilon)
- JUN (Jun proto-oncogene, AP-1 transcription factor subunit)
- DUSP5 (dual specificity phosphatase 5)
- SOX9 (SRY-box transcription factor 9)
- HBEGF (heparin binding EGF like growth factor)
- TSC22D2 (TSC22 domain family member 2)
- TNNC2 (troponin C2, fast skeletal type)
- DUSP6 (dual specificity phosphatase 6)
- STEAP1 (STEAP family member 1)
- FOSL1 (FOS like 1, AP-1 transcription factor subunit)
- CH25H (cholesterol 25-hydroxylase)
- KLHL41 (kelch like family member 41)
- VEGFA (vascular endothelial growth factor A)
- LDLR (low density lipoprotein receptor)
- MAGEA3 (MAGE family member A3)
- LEF1 (lymphoid enhancer binding factor 1)
- IER3 (immediate early response 3)
- MAGEA6 (MAGE family member A6)
- TSPAN5 (tetraspanin 5)
- ARL4C (ARF like GTPase 4C)
- STC1 (stanniocalcin 1)
- LTF (lactotransferrin)
- MME (membrane metalloendopeptidase)
- CHRNA1 (cholinergic receptor nicotinic alpha 1 subunit)
- PMAIP1 (phorbol-12-myristate-13-acetate-induced protein 1)
- MAT2A (methionine adenosyltransferase 2A)
- PLAUR (plasminogen activator, urokinase receptor)
- IER2 (immediate early response 2)
- PDP1 (pyruvate dehydrogenase phosphatase catalytic subunit 1)
- BHLHE40 (basic helix-loop-helix family member e40)
- UGCG (UDP-glucose ceramide glucosyltransferase)
- EPHA2 (EPH receptor A2)
- SPRY2 (sprouty RTK signaling antagonist 2)
- EGR1 (early growth response 1)
- ZFP36L1 (ZFP36 like 1 zinc finger CCCH-type)
- ECM1 (extracellular matrix protein 1)
- TNNI1 (troponin I1, slow skeletal type)
- CKM (creatine kinase, M-type)
- MYC (MYC proto-oncogene, bHLH transcription factor)
- PHLDA2 (pleckstrin homology like domain family A member 2)
- FJX1 (four-jointed box kinase 1)
- ADRB2 (adrenoceptor beta 2)
- MAFF (MAF bZIP transcription factor F)
- SATB1 (SATB homeobox 1)
- PHLDA1 (pleckstrin homology like domain family A member 1)
- ARHGEF2 (Rho/Rac guanine nucleotide exchange factor 2)
- LRIG1 (leucine rich repeats and immunoglobulin like domains 1)
- NEB (nebulin)
- COL6A2 (collagen type VI alpha 2 chain)
- EREG (epiregulin)
- TFF1 (trefoil factor 1)
- TMEM158 (transmembrane protein 158)
- ZFP36 (ZFP36 zinc finger CCCH-type)
- MAP2K3 (mitogen-activated protein kinase kinase 3)
- TNNT1 (troponin T1, slow skeletal type)
- LIF (LIF interleukin 6 family cytokine)
- ADORA2B (adenosine A2b receptor)
- EGR3 (early growth response 3)
- HES1 (hes family bHLH transcription factor 1)
- IGF2BP3 (insulin like growth factor 2 mRNA binding protein 3)
- CXCL8 (C-X-C motif chemokine ligand 8)
- HMGA2 (high mobility group AT-hook 2)
- NR4A2 (nuclear receptor subfamily 4 group A member 2)
- TNFRSF21 (TNF receptor superfamily member 21)
- ETV5 (ETS variant transcription factor 5)
- CCN1 (cellular communication network factor 1)
- DUSP4 (dual specificity phosphatase 4)
- EGR2 (early growth response 2)
- PTN (pleiotrophin)
- MYL1 (myosin light chain 1)
- SPRY4 (sprouty RTK signaling antagonist 4)
- CAPG (capping actin protein, gelsolin like)
- HMGCS2 (3-hydroxy-3-methylglutaryl-CoA synthase 2)
- CCL20 (C-C motif chemokine ligand 20)
- AREG (amphiregulin)
- IL1B (interleukin 1 beta)
